MYLK3
Homo sapiens, Harmonizome dataset LINCS L1000 CMAP CRISPR Knockout Consensus Signatures

myosin light chain kinase 3. Phosphorylation of cardiac myosin heavy chains (see MYH7B, MIM 609928) and light chains (see MYL2, MIM 160781) by a kinase, such as MYLK3, potentiates the force and rate of cross-bridge recruitment in cardiac myocytes (Chan et al., 2008 [PubMed 18202317]).[supplied by OMIM, Jul 2008] (NCBI Entrez Gene Database, 91807)

Link: https://ncbi.nlm.nih.gov/gene/91807
Set type: gene perturbation
Association: gene-gene associations by differential expression of gene A following perturbation of gene B
Measurement: gene expression by L1000 assay

Increased expression (250):
ARID4A, CCN2, PXDN, IFITM3, WT1, POLE2, IDH2, MT1E, CFB, SYBU, CDC20, RNASET2, IFITM2, TXNDC9, CHI3L1, THBS2, TSPYL5, RPS4Y1, IFI27, MUC16, YTHDF1, NPY, GARS1, ZMAT3, MYB,
SNHG32, LMO2, PTPRE, IFRD2, BAG3, ASRGL1, CYFIP2, TNFRSF10B, CLEC11A, VPS51, CLDN10, SERPINA1, OXTR, TIMP1, CMAHP, UBR7, BAD, EXOSC4, H1-0, LYPD1, IRF9, NR2F6, CST3, SPR, CA2,
RFXANK, CCL20, MBOAT2, CELF2, CFI, RAMP1, MT1F, MDK, TIMM9, SCAND1, KDM5D, OXA1L, LAPTM4B, ICAM2, LYZ, QPRT, TPBG, PPIF, MYH10, USP32P2, ECHDC2, PROM1, LCP1, MT1G, RUNX1,
HSPH1, CDCA4, GPR137B, LTBP2, DEFB1, IRF7, ARPC1B, BIK, RUFY2, UTP14A, BCL2L1, ATP5F1D, LDLRAD4, SAMD4A, ENTPD4, MT1HL1, SPPL2B, RBM38, SMAD7, ATIC, MRPL12, LRIG1, RHOB, MSLN, DENND3,
LAPTM5, MRPS12, TSPYL4, ZMYM2, ZNF91, MRPL23, GOLGA8A, RGS4, EIF3G, KBTBD11, BLTP2, TMEM63A, ATP7B, MSRB1, SS18L1, MZT2A, SERPINA3, AMPD3, UCP2, BST2, HDAC9, ERGIC3, CYBA, COPE, GLDC,
POLR2I, HP, EMX2, HSPA8, IFNAR2, RETREG1, BID, TAF1D, SMARCD2, INHBA, SMARCD3, SPON1, CDR2L, STK39, DLK1, PNMA2, UQCRC1, PIN1, SKIC8, SLC67A1, IL32, SNCA, NUP210, AGT, SERPINH1,
H2AX, RUFY3, TRAF4, COLEC11, GRB7, ABHD3, NPIPB3, IL1R1, STAG3, SETD5, UCKL1, GALNT6, CLIP2, MTHFD1, CBS, ACAA1, ALDH1A3, VGLL4, MYL6B, CHCHD7, IFITM1, TMSB15A, LAT2, CLDN3, CHST15,
CCZ1B, PRMT5, SLC44A4, ST6GAL1, NT5DC2, ARID4B, PDGFC, TMEM100, MICU2, SLF2, LY86, ZNF512B, NDUFS8, AIP, RAB15, MYRF, HOMER3, MAGED1, MMP11, RUBCNL, PGLS, GLB1, S100A9, ANPEP, MYO5C,
AHCY, SMAD3, ELP1, LILRA2, RNH1, BTBD3, PDLIM2, CHAC1, BACE2, FGL1, ARMCX1, KRT19, MRPL19, PCNA, TAF10, KRT18, GPX1, KIF14, HCLS1, RASGRP1, RASSF2, ABAT, INPPL1, CD81, LAMP5,
TYMS, SERPINA5, ALOX15B, PNN, MT1H, PFKL, IGFBP2, IL13RA1, GMPR2, BGN, FANCA, LAMC2, AREL1, ZNF160, COX8A, CUX1, ASS1, EEF1D, MGAT2, RAB11FIP5, ZMIZ1, DBN1, FOXO1, ADGRA3, NPDC1

Decreased expression (249):
AQP3 MAP7 FABP4 CDH1 KRT13 MEIS2 CEACAM6 CEACAM1 JCHAIN PIR FCGBP TFF1 ADH1B CALD1 ADM APOBEC3G SPINK1 PIP AREG GPM6B AKR1B10 WFDC1 S100A7 IGFBP4 ZNF395
SERPINE2 SPRR3 SERPINB5 CLEC2B CLCA4 TKTL1 PERP IGF2BP3 CFD ID1 SNAI2 ARNT2 HOPX ORC1 MXI1 MID1 MALL E2F2 NTRK2 RGS5 PMP22 PLPP3 STOM PLPP1 MAOA
ADIRF L1CAM EREG COL15A1 HPGD CALML3 XIC ENPP2 NOTCH3 NPR3 EHBP1 CPA3 PBX3 PPP1R3C ARL6IP1 ACTC1 DUOX2 PPARG TSPAN6 GSTA1 HEY1 CAV1 NAMPT SERPINB1 ADIPOQ
ACSL4 KLF5 NELL1 MSX1 LGALS4 SLC16A6 AKR1C3 NTS INSM1 RPS6KA5 THBS4 H1-2 SCGB2A2 ANGPT1 ACKR1 AQP1 SFRP1 SPINK5 SLC6A8 AKR1C2 NR3C1 RTN1 PLA2G2A ANKS1B SEMA6A
SCD5 EDNRB SAR1A APOD SORBS1 PSCA HSPB8 DES CD8A PDZRN3 PLP1 CA4 CCNB1 ZBTB18 NQO2 NDFIP1 TGFBR3 CD59 PI3 COL4A6 CYB5A MPZL2 CD1E KRT15 IL7R
FOXF1 RDX IDO1 GNG12 PJA2 AKR1C1 SPRR1B STK17A AMIGO2 DCHS1 STMN2 ANXA10 PDGFD RBPMS CXCL5 RAP1A KRT5 SLPI CLCA2 TCN1 DMD CLC CYTL1 LIMCH1 MMP3
SERPINB3 SEPTIN10 MAP4K4 CAMK2N1 FST KRT81 RAI14 TTN RAD23B SPATS2L PITX1 FOXF2 ADD3 KRT17 SERINC5 TAC1 CREM ITGA2 MAP2K6 TM4SF20 SPRR1A PTP4A1 SERINC1 TFF3 CEACAM5
NKX3-1 FGFR3 TBX3 NCK1 CDA CAVIN1 ZNF586 CXCL9 APOLD1 PSMD10 TPD52 NR5A2 CD96 LRRN3 PDCD4 GCG KCNJ15 MTCL1 CD36 PTP4A2 PRF1 PCSK5 SMC1A CALB2 ASPH
STC1 LITAF GLA S100P TCTN2 SRP72 PLS3 MOCOS MOCS2 INHBB COL21A1 MCTP1 CTNNAL1 CAV2 SNAP25 BTG1 IFI16 DNAJB4 CRIM1 SI CSTA KYNU DDI2 PTHLH EIF1AX
SPARCL1 MET LEPR IVNS1ABP CRYAB PALLD ABCG1 HK2 ADGRG6 TMEM38B GPR87 CHGB S100A10 PEG10 OLFM1 STEAP1 AGTR1 RXYLT1 FXYD1 CORO1C ATP6V1A MAP1B GPR171 GLIPR1
